Organism: Homo sapiens
Source: Enrichr library RNAseq Automatic GEO Signatures Human
Set type: genes differentially expressed between conditions of a GEO RNA-seq study

Up-regulated or higher (250):
ABL2, AC005752.10, AC008522.1, AC009022.1, AC010733.5, AC090498.1, AC254944.1, AGPAT5, ANK3, ANKHD1-EIF4EBP3, ANKRD1, ANKRD30BP2, ANXA2P2, AP000769.1, APOL6, ARAP2, ARL4A, ARRDC3, ARRDC4, ATF3, ATG5, AZI2, BACH1, BATF2, BIRC3,
BRCC3, BST2, BTBD9, BTNL9, CAB39, CCNL1, CCNT2, CCZ1, CD47, CEP135, CFAP251, CFH, CH17-260O16.1, CH17-39B16.1, CH507-9B2.4, CKAP2L, CMPK2, COL8A1, CPEB4, CREB5, CREBRF, CT45A6, CTC-435M10.3, CTD-2207O23.3, CXCL10,
CXCL8, CXCR5, CYLD, CYP17A1, CYSLTR1, DCD, DDX60, DDX60L, DNAJC25, DPPA4, DTX3L, EEA1, EGR1, EID3, EIF2AK2, EIF3CL, ELF1, EPC2, EPSTI1, ETS1, EVI2A, FAM107A, FASTKD2, FBXL3, FCAR,
FOS, FOSB, FPGT, GAREM1, GBP1, GPM6A, GPR143, GRPEL2, H2BC5, H4C15, HCAR1, HDAC9, HERC5, HERC6, HIF1A, HLA-B, IFI16, IFI27, IFI44, IFI44L, IFI6, IFIH1, IFIT1, IFIT2, IFIT3,
IFIT5, IFITM1, IGF2, IGHVII-30-43, IL24, IL32, IL6, IL6ST, INHBA, IRF1, ISG15, ITGAM, JUN, KBTBD8, KCNRG, KIF5B, KLF10, KRT17P4, KRT34, LCOR, LIN7C, LRRC37A15P, LRRC49, LSM12P1, MBIP,
MCPH1, MDM2, MED13, MIMS1, MIS18A, MMP19, MOB1A, MOB4, MTHFD2L, MTRNR2L1, MTRNR2L4, MX1, MYBL1, NABP1, NDUFB5, NEXN, NOC3L, NPFFR1, NUAK2, NUP54, NUP58, OAS1, OAS2, OAS3, OASL,
PARP12, PARP14, PARP9, PCSK5, PI4K2B, PLA2G4B, PLA2G4C, PLSCR1, PMAIP1, PMS2P6, PNPT1, PPM1K, PPP2CB, PRH1, PTBP2, PYROXD1, PYURF, QRSL1, RAB8B, RBAK, RBM7, RGPD1, RICTOR, RIGI, RND1,
RND3, RP11-1415C14.3, RP11-20I23.3, RP11-354K4.1, RP11-44M6.3, RP11-512M8.5, RP11-561C5.4, RP11-570L14.1, RP11-651P23.4, RP11-705C15.2, RPL17-C18orf32, RPS6P20, RRN3, RSAD2, RSRC2, RYBP, SAMD9, SAMD9L, SAMHD1, SAMTOR, SCUBE1, SHOX, SIAE, SKINT1L, SLC2A3P1,
SLC46A3, SLC4A7, SLC7A11, SLFN5, SNAPC1, SP100, SP110, SPESP1, STAR, STAT1, TAF1D, TDRD7, TF, TMED7, TMEM123, TMEM265, TNFAIP3, TNFAIP8, TNFRSF9, TP53TG3F, TRAF1, TRANK1, TRIM21, TRIM31, TRNT1,
TSNAX-DISC1, TXNIP, U2AF1, UGCG, USP18, USP44, UTP15, WARS1, XAF1, YOD1, ZBTB20, ZBTB6, ZC3H12C, ZC3HAV1, ZMYM1, ZNF107, ZNF121, ZNF137P, ZNF24, ZNF267, ZNF280B, ZNF678, ZNF697, ZNF721, ZNF844

Down-regulated or lower (250):
ABCC3, ABHD8, AC002398.9, AC006011.4, AC007192.4, AC008810.1, AC009950.1, AC073333.1, AC090094.1, AC145212.2, ACO2, ADAT3, ADORA1, ADSS1, AL021546.6, AL135745.1, ALKBH4, AMDHD1, ANK1, ANO8, ANPEP, ANXA11, ARHGAP4, ARHGDIA, ARHGEF17,
ARSA, ARTN, ASS1, B4GALNT4, BACE1, BAG3, BAIAP2L2, BBS5, BICRA, BLVRB, BORCS8-MEF2B, C15orf40, CA5BP1, CAPG, CAPN5, CAPS, CATSPERH, CBR1, CDH24, CDKN1C, CHLSN, CLASRP, CLEC18C, CRIP2, CRTC1,
CTC-260F20.3, CTC-360G5.8, CTD-2550O8.5, CUX1, CXXC4, CYBC1, CYP4F62P, D2HGDH, DBP, DISP2, DLG4, DLX4, DLX6, DNM1, DPP7, DRD4, DUX4L27, ECM1, EGFL7, EGR3, EIF3G, ENG, EPN1, EPOP, ERF,
ESS2, FAHD2B, FAM156A, FAM234A, FAM3A, FBRSL1, FEZF2, FKBP11, FLAD1, FLOT1, FXYD5, G6PC3, GAA, GALK1, GAS2L1, GDF1, GMDS, GPC1, GPR153, GPSM1, GRHPR, GSG1L, GTF2IP13, HCFC1R1, HDAC7,
HIVEP3, HMGB3, HOXB8, HOXC12, HPS1, HR, HRAS, HSF4, HSPA12A, HSPB1, HTRA3, IGFBP4, IKBKGP1, IRAK1, ITGB1P1, JMJD8, KCP, KLHL17, KMT5C, L1CAM, LIMK1, LOC102724594, LPAR2, LRP10, LRP3,
LTBP3, MADCAM1, MAGED1, MAP1S, MARCHF9, MC1R, MDH2, MEIS3, MELTF, METTL21A, MEX3D, MIDN, MOGS, MPP2, MRPL43, MTCO3P39, MTSS2, MUC5B, MVP, MXRA8, MYRF, NCKAP5L, NCOR2, NECTIN1, NICOL1,
NKX2-3, NLGN2, NLRP1, NME3, NME4, NOVA2, NPIPA1, PAK4, PAPLN, PC, PCDHGA12, PCOLCE, PEDS1-UBE2V1, PFN1, PGAP6, PHC1P1, PHETA1, PHF1, PITPNM1, PNMA1, POLR2F, POU3F3, POU6F1, PRAF2, PRDX2,
PRDX5, PROB1, PRPF40B, PRSS33, RAD51L3-RFFL, RASSF5, RCOR2, REEP2, REPS2, RERE, RFXANK, RGL3, RHBDF1, RNASEH2A, RP11-1035H13.3, RP11-108O10.8, RP11-123K3.4, RP11-141C7.5, RP11-192H23.4, RP11-290H9.2, RP11-542C16.2, RP11-574K11.31, RP11-777B9.5, RP11-864I4.1, RP4-635E18.9,
RP4-669L17.8, RPS2P5, SAMD11, SCAP, SCART1, SEMA4G, SEMA6B, SEPTIN5, SF3A2, SFPQ, SH3BGRL3, SHANK1, SHISA4, SIX5, SKOR2, SLC25A1, SLC2A4RG, SLC35B2, SLC38A9, SLC6A8, SORBS3, SPANXB1, SPP1, SPPL2B, STUM,
SULT1A3, SYNJ2BP-COX16, TAF1C, TGFBR3L, THOC6, TMED1, TMEM256-PLSCR3, TMEM53, TMEM8B, TNK2, TNS2, TRABD, TROAP, TUBA8, TUFM, UBALD1, USP35, VEGFB, WDR90, YJU2B, ZFHX3, ZIC5, ZNF469, ZNF692, ZYX

Set: Slncr1 Over-Expression Melanoma A375 GSE77901 1
Study: GSE77901
